Gene set: CPC006 A375 24H-(e)-capsaicin-160.0
Species: Homo sapiens
Database: Enrichr library LINCS L1000 Chem Pert
Set type: genes differentially expressed after treatment with a drug or compound
Resource: https://clue.io/

Up-regulated or higher (38):
INPP5D, ADAM28, ASRGL1, GPD2, DIPK2B, REEP4, FDFT1, IGHM, CDKN2D, CALY, NPEPL1, BTF3P11, C2CD5, ANKMY1, KIF18B, ATP11B, AQP1, PMM2, ATF1, CLDN7, B4GALT4, CEP72, MNAT1, RREB1, CEP76,
CDH3, CYP2E1, CCR3, PKLR, ITM2B, HNRNPH3, BAHCC1, OSGIN1, RPA1, OR2B2, PTK2B, SOX11, FBXO9

Down-regulated or lower (17):
BEX4, PIGB, ATXN1, EPS8L2, C6orf120, GM2A, CNOT7, ZNF821, KIFBP, BGN, WDR83OS, BCLAF1, CHRNA4, CCDC81, CHL1, STAT5B, ZNF83
